Set: CPC006 LOVO 6H-BRD-K49371609-0.09
Species: Homo sapiens
Database: Enrichr library LINCS L1000 Chem Pert
Set type: genes differentially expressed after treatment with a drug or compound
Resource: https://clue.io/

Up-regulated or higher (77):
ARL6IP4 CASP10 TAOK2 PPARG CD3G DNAJC6 PTGDR INHBE ALDOC PTPRJ ARHGEF18 IL17RC PVR DYRK1B COPS7B NRP1 ATP2B1 PATJ IL22RA1 ADAMTS8 IL27RA NEU2 CLIP1 CASP1 NRG1
CYP3A43 NPM1 AAGAB SH3BP5 RENBP PRAME FERMT2 FAM149B1 ADCK2 CLDN7 BCL2 ACKR4 COPS8 ANK2 TCF12 ALDOB HTT PDIA6 EPAS1 HNRNPA3 ATXN2L DPYSL4 DDX31 ARL2BP BAHCC1
PTPN22 LSM14A PIGF ELK3 ENPP1 EFCAB11 APOA1 NPM3 SLC66A2 CD4 IGFBP1 CCR1 NPRL3 ETV5 BBIP1 CDC14A IGFBP2 CDC14B IFT81 ARHGAP35 NR2E3 PTPRC NPY RTN3 WIPF2
PDE4DIP JUN

Down-regulated or lower (74):
ABHD2, ACAT2, ADI1, AGK, ANGEL2, APEH, ATP2C1, ATP6V0E1, ATP6V1D, ATXN7L1, BBS9, BCLAF1, BMS1, CAB39, CADM4, CAV2, CCL22, CEBPB, CENPC, CMPK1, COG7, COPS8, CORO1A, CPNE3, CREBL2,
CRTC3, CRY2, CRYGB, CRYGC, CRYZ, CTRB2, CYP2C9, CYP4B1, DAG1, DDR2, DNAH3, DNAJC1, DST, EML3, FAM222B, FPGS, FSD1, GNPDA1, GNRHR, H2BC8, HADHA, HFE, HNRNPH2, ICAM3, IL21R,
IQGAP1, ITGB5, OXCT1, PCLAF, PFKL, PLP1, PLPBP, PLS3, PLXDC1, PLXNA1, PPP1R14B, RAB21, RFPL2, RNMT, SLC38A6, SPPL2B, SRC, TLE1, TUBB6, UBE2L6, ZBTB3, ZNF586, ZNF821, ZNF862
